Silenced gene: RAE1
Species: Homo sapiens
Database: CM4AI KOLF21J CRISPRi Gene Perturbation Atlas, Harmonizome

Up-regulated genes (316):
AACS, AANAT, ACAN, ACP2, ACP4, ACTR5, ADAM7, ADGRA1, ADGRF3, AGAP5, AKNAD1, ANKRD61, ANKRD7, ANO7, AP3B2, APBA3, ARHGDIG, ARID1B, ART1, ASB4, ASB6, ASB8, ATP6V1G2, BCL2L10, BEX1,
BMP8B, BOD1L1, C1orf159, C1orf202, C1QTNF12, C4orf51, CA1, CA2, CABP1, CACNA1G, CACNB1, CBX7, CCDC102A, CCDC13, CCDC180, CCDC3, CCDC88B, CCSAP, CCZ1B, CD1D, CD247, CD36, CD6, CDH17, CDHR1,
CDHR2, CLDND2, CNBD1, CNBD2, CNGB3, CNRIP1, COL17A1, CPED1, CPLX1, CRIP2, CTSK, CTSW, CUL9, CXCL1, CYP11A1, DCX, DEFB134, DELE1, DHCR7, DHDH, DHFR2, DNAAF3, DNAH10, DNAH12, DORIP1,
DPP4, DPP7, DSCAM, DUSP9, EEF1A2, EID3, EMILIN2, EMX1, ENOPH1, EOLA2, EPX, ERICH5, EVA1A, FAAH, FAM163A, FAM181B, FAM20C, FBLL1, FBXO48, FBXO6, FCRL5, FCSK, FGD2, FGF23, FITM2,
FMO3, FSTL5, GABRR1, GCK, GNB3, GOLGA6L7, GORASP1, GPR146, GPR161, GPR179, GPR82, GPRASP3, GPX2, GREB1, GREP1, GRIK3, GRIPAP1, GRM8, GTF2A1L, HAAO, HACD1, HAPSTR2, HEPHL1, HNMT, HNRNPDL,
HRC, HRG, HS3ST1, HSD17B1, HSPB6, IER5, IGFBP5, IGSF22, IGSF6, IL1R1, INPP1, ISM1, ITGBL1, ITK, KCNIP2, KCNJ1, KCNJ11, KCNU1, KCTD16, KHDC3L, KISS1, KISS1R, KLC3, KLHL10, KLHL31,
KLK8, LAG3, LBP, LCN12, LCN2, LCP1, LCP2, LGALSL, LIAT1, LIN7B, LOC102723564, LRRC39, LRRC41, LRRC51, LRRC56, LTBP3, LZTR1, MATN1, MCOLN3, MEI1, MMP21, MPPED1, MR1, MTMR11, MTMR4,
MTNR1B, MUC4, MYH2, MYLK3, NAP1L5, NBPF15, NEK10, NHLH1, NKAPD1, NLRP7, NOL3, NOMO3, NRG2, NRSN1, NUBP1, NXPH1, ODAD4, OGFRL1, OTOGL, P2RY12, PABPC5, PCBD2, PCDHGA7, PCDHGB2, PDE1A,
PDE6A, PF4, PGAM4, PGF, PHC1, PJVK, PKLR, PLA2G6, PNPLA5, POLE, POTEF, POU4F1, PRM1, PRPH2, PRSS35, PRSS53, PTGER2, PTH1R, PYY, RAD21L1, RAMAC, RAP1B, RBBP8, RBFOX1, RBM44,
RERG, RHBDF1, RHOXF2, RSPH9, RTL10, RWDD2B, S100A1, SAT1, SCN3B, SDCCAG8, SEPSECS, SEPTIN4, SH3BGR, SHISAL2A, SLC14A1, SLC17A8, SLC22A1, SLC22A31, SLC35A2, SLC38A7, SLC66A2, SMAD9, SMARCC1, SMC1B, SMG1,
SNAP91, SOWAHD, SPACDR, SPATA45, SPDYA, SPDYE21, SPIN2B, SUPT6H, SYPL2, SYT15B, TADA3, TCEAL3, TCF12, TCF21, TDRD5, TECR, TGFB1I1, TGM2, THAP7, THOC2, TICAM2, TMEM131L, TMEM150B, TMEM220, TMEM265,
TMOD1, TNFRSF10C, TNFRSF11B, TNFSF4, TRIM58, TRNP1, TSPOAP1, TSSK3, TTC6, TTLL11, TTLL9, TUBA4B, TUBB4A, TUFT1, TWIST2, UBXN6, UCMA, USP27X, USP35, VAT1L, VSTM2B, VTN, WDR31, WNT9A, XG,
ZAN, ZCWPW1, ZFP3, ZGLP1, ZHX1, ZMYND15, ZNF225, ZNF256, ZNF30, ZNF333, ZNF41, ZNF491, ZNF536, ZNF653, ZNF823, ZNF860
